Organism: Homo sapiens
Source: Enrichr library LINCS L1000 Chem Pert
Set type: genes differentially expressed after treatment with a drug or compound
Resource: https://clue.io/

Up-regulated or higher (29):
BEX1 CD40 CGA CIRBP CRELD2 DDX17 FKBP11 H2AC6 HILPDA ID1 IGHD ITPR1 MEF2C NPR3 NTRK2 NVL PBX3 PEG10 PF4 PPBP PSPH PXMP2 SERPINE2 SERPINI1 SRGN
UAP1 VDAC1 VIM ZBTB35

Down-regulated or lower (74):
ACD, ALDH1A3, ANPEP, BCL6, C1S, CALB1, CD9, CDKN2C, CELF2, CFB, CHI3L1, CHORDC1, CILP, COL6A1, COL6A3, CST3, CXCL1, CXCL14, DCN, DEFB4A, F2RL1, FABP5, FGFBP1, FHL2, GALNT6,
GATA6, GDF15, HSPA2, HSPH1, ICAM3, IER3, IL1R1, KLK10, KLK11, KLK12, KLK6, KRT4, LCN2, MARCO, MFHAS1, MREG, MSLN, MTUS1, MUC1, MYB, MYO5C, NIBAN1, NMU, NSDHL, PCP4,
PDGFRA, PELI2, PI3, PLAT, PLLP, POLE2, PSTPIP2, RAPGEF5, RARRES1, RND3, S100A9, SAMD4A, SCD, SERPINA1, SLC43A3, SORL1, SPDEF, SPRR2B, ST6GAL1, STC2, TGFB3, TP53, VSNL1, ZNF91

Gene list: LJP008 MCF7 24H-I-BET151-0.12
